Gene set: disulfiram-6210
Species: Homo sapiens
Database: Harmonizome dataset CMAP Signatures of Differentially Expressed Genes for Small Molecules
Set type: small molecule perturbation
Association: gene-small molecule associations by differential expression of gene following small molecule perturbation
Measurement: gene expression by microarray

Increased expression (100):
AKR1C1, AKR1C2, AKR1C3, ANXA1, ASNS, ATF3, ATF7IP2, BMP4, BMP7, C1orf115, CAMTA1, CAVIN1, CEBPB, CHAC1, CHKB, CLCN7, CLU, CSRP2, DDIT3, DDIT4, DHRS2, DNAJB1, DNAJB9, DUSP1, EGR1,
ENTREP1, EPHA2, FBXL18, FKBP4, FOSL1, FYN, GADD45A, GEM, GPR153, HMOX1, HSPA1A, HSPA4L, HSPA6, HSPH1, IER5, IGFBP3, IL15, IRF6, JUN, KLHL23, KLHL24, KLHL25, MAFF, MAP4, MBNL2,
ME1, MT1E, MT1F, MT1G, MT1H, MT1HL1, MT1X, MT2A, MT4, MXI1, NDRG1, NPL, NR4A1, NREP, OSGIN1, P4HA2, PHLDA1, PLA2G4C, PMAIP1, PPP1R15A, PRRG4, PTPN21, RANBP3, RAPGEFL1, RGS2,
RIMS3, SERPINH1, SH3BGR, SIGLEC6, SKIL, SLC1A4, SLC30A1, SLC7A11, SLCO4A1, SMARCA2, SND1-IT1, SNX13, SOCS2, SPACA9, TES, TICAM1, TMEM50B, TRIB3, TRIM2, TXNRD1, ULBP2, VEGFA, VLDLR, ZC3H7B, ZNF79

Decreased expression (96):
ABHD14A ACKR3 ARMC6 ARRB2 B3GNT1 B3GNT2 BACE1 BCORL1 BTF3P11 CDK9 CISH CLDN3 CMAS COMMD10 COQ8A CPAP CPTP CYP2J2 EPB41L5 ERO1A EXOC2 FAM30A FAM86C1P FCHO1 FMO4
FZD3 GJA1 GLI3 GPRC5C GTF2I H2AJ HLA-DRB1 HMGB3 HRAS IFT56 IGSF3 ISOC1 KATNIP KCNMB4 KCNN4 KCNS3 KRT13 LGALS3BP LGR4 LMCD1 MAD1L1 MAGEH1 MED9 METTL16 MITF
MPDU1 MRM1 MRNIP MRPL17 MSH2 MXD3 NBEA NCAM2 NDUFB6 NES NMU OCEL1 OSGEPL1 P2RY6 PARPBP PGGT1B PLA2G10 PLD3 PLEKHO1 PPOX PPP1R3C PPP6R1 PRKCD RAB4A RAD54L2
RHPN1-AS1 RIC8B RLIG1 RPL23AP7 SEMA4D SLC38A12 SPC25 STAG3L4 SYNJ2BP SYT17 THOC1 TRAF5 TRAIP TRIM25 WDCP XRCC2 YARS2 ZNF211 ZNF226 ZNF276 ZNF665
